Organism: Homo sapiens
Source: Enrichr library RNAseq Automatic GEO Signatures Human
Set type: genes differentially expressed between conditions of a GEO RNA-seq study

Up-regulated or higher (250):
LATS2 FBXO2 CPE PRSS22 TSPYL1 SLC52A1 ANKRA2 RP11-206L10.2 LMCD1 ZMAT3 MOV10 KCNK6 RASGRP1 LXN BTG2 SUSD6 INSYN2A H2BC5 TP53INP1 MAMDC4 HES2 KIAA1217 SEPTIN9 MAF KRT15
DQX1 SYTL1 AQP3 AREG COL27A1 LIF OPTN ZNF750 BDKRB2 PTAFR GRHL3 PHLDA1 EXOC7 SESN1 MXD1 RP11-611O2.3 CDKN1A TP53I3 IP6K2 PPM1D PEX11A RNF207 MYO15B CCDC90B ELF3
INSR EEIG1 EPPK1 ZNF710 STAT3 LAMA3 FDXR MFGE8 DUSP16 RP11-295K3.1 ZNF561 ANKRD29 SPEG GPR37L1 COL11A2 GLS2 TUBA1A PPP1R3B TIMP3 BCAS1 TNFRSF10B RETSAT SPATA20 TSPYL2 LRP1
KDM4B H3C6 SLFN5 H2BC18 HSPB8 MAP3K10 ANO9 ZNF44 KLF4 RAB37 PLXNB2 BIRC3 BICDL2 RFX5 KCNF1 SPATA18 SMOX NEDD9 B4GALT1 MTRNR2L8 H2AC6 GRN LTBP2 TPSP2 UCP2
ATOSA DYRK1B JAK1 H2BC21 SEZ6L2 CAPN2 YPEL5 GSN USP35 GAD1 ZNF552 EPS8L2 ARRB1 ORAI3 SERPINB5 FXYD3 TIGAR PLEKHA6 SDSL COL6A1 ARRDC3 FSTL4 TMPRSS2 ADAMTS7 OSMR
ARMH1 ABAT ADORA1 PGPEP1 PSTPIP2 FGB YPEL3 MORN2 POLH MINDY1 PROM2 MVP TTLL3 ARSA PLXNB3 VMP1 NYNRIN ACP6 CXCL12 EPS8L1 EPAS1 AP000769.1 CLBA1 MIMS2 ANXA4
SPATS2L IKBIP XPC ADGRE5 ECE1 ZNF219 RAB17 MXD4 SERPINF1 BBC3 FAS PISD PREX1 ALPK3 PTK6 PML SYTL2 DDB2 RTL5 SHFL IL1RN BMERB1 CATSPERG CSNK1G1 ZNF433
IFITM10 SAMD9 SPRYD4 DEPTOR PRICKLE2 GPR87 HHAT TMEM63B MDM2 UBASH3B KANK3 TBC1D9 GRIN2C SMIM10L2A ZNFX1 RNF150 HIVEP3 ITGA3 YPEL2 SPTSSB RSPH1 PTGES PTPRH ACBD4 SIN3B
LPIN3 CALCOCO1 PCLO EPHA2 CCND1 SSPOP DNMBP LIMK2 C14orf132 EPB41L1 WBP1 GPRC5A MLPH RHOC NADSYN1 QPRT SRGAP3 SMAD3 TRAK1 ZFYVE1 SLC43A2 NCKAP5L ZNF488 UNC13D ANK1
PIK3R3 H2BC12 ACER2 INKA2 CYFIP2 PHLDA3 TNFRSF10A APOBEC3C BLNK CEMIP2 NAV2 GDF15 LRP10 CUL7 CAPN8 ICAM1 TMC4 TOM1L2 IRS2 HSPA4L ACTA2 LACC1 IDUA UBE2H PI4K2A

Down-regulated or lower (250):
CDCA3, HJURP, RP11-673C5.1, FANCD2, PSRC1, E2F1, TRAIP, PIF1, NCAPD2, CHAF1B, MTHFD1, ANLN, SPC25, NEURL1B, CDC25B, PCLAF, CCNF, CDC6, ZWINT, TMEM97, MCM4, GAS2L3, HMGB2, ATAD5, TRIP13,
PHGDH, HMGB1, AURKB, PKMYT1, DONSON, FAM111B, MCM5, TUBB, OIP5, SACK1D, DEPDC1B, CDC45, UBE2C, RECQL4, ASF1B, SLBP, FGFR3, TROAP, CENPO, DSN1, TICRR, ORC1, E2F8, ZNF367, GTSE1,
CDCA5, CCNB2, NDC80, RUMY4, LBR, BRI3BP, NCAPH, H1-10, USP1, TCF19, WDR76, NCAPD3, STIL, NCAPH2, DTL, PSMC3IP, ASPM, KIF15, UHRF1, BLM, DNAJC9, CKAP2L, RRM2, PLK4, GPSM2,
CENPL, MAD2L1, DEPDC1, CEP78, TCOF1, BRIP1, RAD51, EXO1, CPAP, SRGAP2, RUMY1, CENPU, NCAPG, SKA3, XRCC2, NEK2, WDHD1, ESCO2, NEMP1, DNMT3B, POLE, CDK1, POC1A, FANCI, SGO1,
MMS22L, DDIAS, ARHGAP11A, KNL1, CDCA8, TIMELESS, KIF2C, CENPE, SHCBP1, RBL1, B4GALNT1, KIF23, HASPIN, MCM10, INCENP, DUT, GINS2, SPC24, RUMY2, PLK1, CENPF, DHRS13, RFC4, CDKN2C, HMMR,
TPX2, HELLS, TTK, KIF20A, PRR11, MND1, MASTL, NUSAP1, FIGNL1, HAUS8, CDC20, CCNA2, CENPI, NSD2, LMNB1, MELK, KIF18A, TACC3, SMC2, CENPA, POLE2, GEN1, CCNB1, CCNE2, POLQ,
KIF4A, KIF14, LIG1, DHTKD1, SKA1, PTTG1, ZNF331, AURKA, ZWILCH, UBE2T, DEK, PRC1, KNTC1, JADE1, ESPL1, PCNA, BUB1B, KNSTRN, RACGAP1, MKI67, DIAPH3, CHEK1, EZH2, ANP32E, PHF19,
POLA2, MCM3, ERCC6L, KIF20B, PBK, DCK, PRIM1, MYBL2, DBF4B, CDCA2, KIF11, GMNN, SMC4, SGO2, PIMREG, DSCC1, CDT1, MCM6, CIT, BARD1, RNASEH2A, BUB1, CENPK, RAD51AP1, TMPO,
RAD54L, BRCA2, CEP55, CDC25A, FANCA, FBXO5, KIF18B, KIF22, TOP2A, CENPM, NCAPG2, ARHGAP19, SPAG5, CHTF18, NUF2, DLGAP5, MIS18A, DBF4, BIRC5, ATAD2, FANCG, CENPN, RFC2, WDR62, MCM8,
CDCA7, CHAF1A, RFC5, KPNA2, IQGAP3, SLC29A1, CDKN3, TK1, EXOSC8, DHFR, MCM2, RRM1, FOXM1, GINS1, CENPH, STMN1, MCM7, BRCA1, TONSL, CIP2A, SPDL1, FEN1, KIFC1, LONP1, E2F2

Set: Multi-Treatment Models Breast Cancer GSE136823 6
Study: GSE136823
